Set: Pmp22 KO mouse GSE1947 sample 969
Species: Mus musculus
Database: Enrichr library Gene Perturbations from GEO
Study: GSE1947
Set type: genes differentially expressed after knockdown, knockout, mutation or overexpression of the named gene
Resource: http://www.ncbi.nlm.nih.gov/geo/

Up-regulated or higher (268):
Zfp281, Srsf6, Gm11847, Itga6, Cd200, Septin7, Sox2, Arf4, Mrfap1, Rhou, Actg1, Aplnr, Serinc3, Mtpn, Lpcat1, Lims1, Cask, Actr3, Morf4l2, Prkca, Pip4p2, Rpl18, Tcf12, Il10rb, Dusp16,
Ccnd3, Csde1, Zfp207, Dr1, Cdk1, Ywhag, Ran, Rps15a, Stx12, Herc1, Nrep, Klf6, Immp1l, Cct8, Ect2, Prnp, Sumo1, Snrpe, Cnn3, Ndfip1, Qki, Slc35b2, Eef2, 1700073E17Rik, Zfand6,
Cd47, Wsb1, Rpl3, Hnrnph1, Hmgn2-ps1, Abca1, Pam, Kif23, Pls3, Chuk, Cd63, Id4, Npm1, Apoe, Mef2d, Elovl5, Rbm3, Kmt2e, Pter, Ppic, Bub3, S100a4, Marcks, Ywhaq, Atad1,
Egr2, Arhgef7, Yipf5, Erbb3, Cdc42se2, Hnrnpm, Ss18, Pnrc2, Calr, Pcdh7, Tra2b, LOC100044627, Eif5, Ptp4a1, H3f3b, Sh3gl3, Psat1, Cachd1, Sppl3, Hnrnpll, Gnai3, Pcyox1, Omt2b, Mad2l1, Fnta,
Plk2, Sec24c, Srsf2, Furin, Ptma, Dek, Ptprs, Fos, Cpe, Spata13, Gtf2b, Phldb2, Ahcyl1, Rps27a, Rsrp1, Psmb7, Spp1, Hmgn1, Slc25a15, Ephb3, Atp6v1g1, Srsf11, Smc2, Abracl, Ptbp3,
Selenot, Amfr, Prkar1a, Mcl1, S100a14, P2rx4, Nucleolin, Fgl2, Cadm1, Sat1, Ccnd1, Sgk1, Top2b, Rbms1, Itm2b, Atp6v1c1, Angptl2, Hif1a, Fam120a, Ppid, Ranbp9, Eeig1, Fmnl3, Serpine2, Cbfb,
Retreg1, Sptbn1, Pisd, Fam76b, Gnb4, Dip2b, Fyttd1, Epc1, Lgals1, Ptp4a2, Fkbp9, Rab18, Vmp1, Fyn, Aurkb, Sec61a1, Ybx1, Id2, Tomm70a, Mcam, Tnc, Csrp1, Itgb1, Smndc1, Smc4,
Zfp36l1, Clk1, Rc3h2, Ppp1cc, Eef1a1, Krt1, Ptges3, Hsd17b11, Ptpn12, Bmi1, Tubg1, Jarid2, Rbbp4, Pou3f1, Sox4, Smim7, Postn, Krt8, Rpl5, Aatk, Tle3, Dct, Thbs2, Snx6, Zfp362,
Psmc6, Axl, Zranb2, Plekha1, Cul4a, Slc44a1, Apobec1, Pitx1, Rpl39, Rab31, Pfn1, C1ql1, Ddx39b, Slc12a2, Calm4, Emp1, Bzw2, Copb1, Vbp1, Ubb, Plxnd1, Wdr82, Rps27l, Ice1, Rps3a1,
Anxa1, Psmd6, Usp1, Csrp2, Hspa5, Hmgb3, Txndc16, Sqstm1, Rpl22l1, Reln, Arf1, Capn7, Tpt1, Cep350, Hsp90aa1, Brox, Litaf, Capza1, Ctnnb1, Gjb2, Ctps1, Fermt2, App, Slc22a1, Tagln2,
Mycbp2, Sae1, Kcna1, Itih5, Csnk1a1, Krt10, Hmgb1, Cdk4, Lats2, Sumo3, AW549877, Eif2s3x, Ankrd28, Tmod3, Mff, Glo1, Tpm4, Tsx

Down-regulated or lower (332):
Elovl1, Mup7, Mpdz, Ndufa3, Strn4, Timm17a, H2ac6, Hmgcs1, Zc3h11a, Yipf1, Rs1, Ets1, H2-Q7, Rtn1, Atraid, Jund, Tent5c, Dynlrb1, Slc25a4, Sult1a1, Pnkd, Acat2, Rpl19, Fv4, Cox6a1,
Echs1, Comt, Il16, B2m, Lss, Ly6a, Rnase4, Map3k2, Fcgrt, Tmem160, Rnasek, LOC100048884, Sbds, Hba-a2, Gnai2, Ndufv2, Fdft1, Actn3, Cd24a, Msmo1, Stat5b, Nucb1, Degs1, Aldoa, Tmem176b,
Gstm1, Igfbp6, Krtcap2, Serping1, Fasn, Cox5b, Maged2, Scd1, Vwa7, Aldh2, Fndc1, Arl6ip1, Col6a3, H2-K1, Pgrmc1, Arl3, Glod4, Tpi1, Elovl6, Il2rg, Vps28, Rai2, Fscn1, Crip2, Fxyd1,
H2-T11-ps, Hbb-b1, Col13a1, Slc25a1, Sprr1b, Col6a2, Eef1a2, Sprr2j-ps, Fads1, Pcyt2, Tnni2, Nab1, Aldoc, Snx3, Col6a1, Mlf2, Epb41l2, Ca3, Rpl13, Arfgap3, Pla2g7, Ndufc1, Mal, Ndufb5, Ccl6,
Arxes2, 4833439L19Rik, Tagln, Cyp2e1, Park7, Ndufa7, Pcolce, Tmem59, Serpinc1, Plac9, Hsd17b7, Lox, Gm3724, Sncg, Ndufa5, Rps16-ps2, Tuba1c, Tnnc2, Cers2, Ogn, Hras, Tmem119, Inpp5a, Ankrd33b, Rnaset2a,
Abcd3, Acaa1a, Gnas, Hcfc1r1, Mpz, Mapk8ip1, Ptov1, Myl12a, Ndrg2, Dppa3, Hmgcr, Cav1, Eno1b, Acly, Mbp, S100a6, Tkt, Gfi1, Fgf1, Ech1, S100a11, Cnn1, Copz2, Idi1, Plpp3,
Bcap31, Serpind1, Uqcrq, Nes, Mapk3, Mup4, Romo1, Rarres2, Ndufb3, Atp1a2, Ptpre, Ubc, Gsn, Ostf1, Ppia, Rps13, Cd9, Sgce, Ckm, Col4a1, Scd2, Cd81, Scarb1, Clptm1l, Crtap,
Arln, Myh1, Slc25a20, Adipoq, Itm2a, Myl1, Pvalb, Snrp1c-ps2, Slc3a2, Dynll1, Npc2, Stmp1, Ndufa13, Rap1gds1, Pea15a, Gsk3a, Myh4, Ergic3, Gabarapl1, Wdfy2, Mir686, Pomc, Alad, Pdcd5, Rpl37,
Pgm2, Itm2c, H2-D1, Fdps, Ap4s1, Gm10709, H2bc4, Myl12b, Dbp, Wdr83os, H2af-ps2, Gpr37l1, Smdt1, Cdkn1c, Rps26, Rtn4, Prss29, Snx13, Rplp0, Sod1, Fgf4, Cst3, Itpkb, Mxd4, Col1a2,
Islr, Rsad2, Mt1, Tprg1l, Rabac1, Col1a1, H19, Rpl41, Gaa, Eif1, Reep5, Mprip, Actc1, Ube2m, Nsdhl, Ndufs6, Tuba1a, Cmbl, Gapdh, Esd, Smarcc1, Epn1, GM19491, Pmp22, Myadm,
Hba-ps3, Ank, Erbb4, Hsd17b12, Mup1, AW121686, Lmo7, Saraf, U2af2, Dock9, Mlec, BC004004, Svil, Cd74, Hspb2, Sqle, Slc41a1, Ldlr, Ldhb, Rpl23a, Fth1, Rab6a, Tnnt3, Hba-a1, Plekhb2,
Cfh, Ndufb7, 6430706D22Rik, Sar1a, Tmem176a, Mylpf, Limch1, Rpl14, Rab11b, Sirt2, Osbpl5, Cdkn1a, Uqcrc2, Ebp, Uqcr10, Emp2, Cuedc2, Ndfip2, Mup5, Gm11353, Gpc3, Tuba1b, H3c14, Cyp51, Cfd,
Hbb-b2, Eno3, Kcnk1, Sptlc2, Art3, Pdhb, Higd2a, Acta1, Mrps12, Dbi, Tradd, Pabpc1, Cavin3, Anxa5, Naxe, Atp2a1, Tmem134, Fut8, Smoc2, Rps10, Aldoart2, Sema3b, Atox1, Prx, Lpl,
Dhcr24, Oaz1-ps, Tg, Myl9, Ckb, Lmo4, Slc27a1
